Gene set: Imiquimod (maleate)_NCI-H460
Species: Homo sapiens
Database: Harmonizome dataset Tahoe Therapeutics Tahoe 100M Perturbation Atlas
Description: Imiquimod (maleate) perturbation in NCI-H460 cell line (Tahoe Therapeutics)
Set type: drug perturbation
Association: gene-drug perturbation associations by differential expression of gene following drug perturbation
Measurement: gene expression by RNA-seq

Increased expression (100):
EFNA5 ASPH CDH11 NAMPT NEK7 TRIO TXNRD1 NRCAM PSD3 EPB41L3 GDA FNDC3B RTN4 CRIM1 KYNU PCBP3 NPM1 OGA GRAMD1B SAMD4A GBE1 DST ERRFI1 CTSC MYOF
AGFG1 TNPO1 HSP90AB1 COL8A1 HNRNPA2B1 RASSF8 SRGAP1 ELL2 SPTBN1 DCBLD2 LIMCH1 MFF ZNF292 CARD16 MGAT5 ARHGAP29 RNF145 IGF2BP3 TBC1D8 ANKRD28 USP9X BCAR3 KDM6A ENAH BTAF1
BIRC6 PTEN PUM2 COL4A6 CDC42BPA BRWD3 NCKAP1 DOCK4 NBAS KMT2E PPFIBP1 PTPN12 PRRC2C PTK2 CUL3 HIF1A TM4SF1 GLS2 DHX9 GPRC5A ATP13A3 ITGB1 MBNL1 WDFY2 CDK6
CD109 WDR43 LUC7L3 ADAM9 RLIM HSPA8 TFPI TOP2A CENPF ANLN RBM39 PARD3 UBR5 DYNC1H1 BDNF ZFC3H1 HELZ MKI67 ADAM17 JMJD1C LAMC1 ACTR3 MED13L TSC22D2 PSME4

Decreased expression (100):
- CD55 (CD55 molecule (Cromer blood group))
- FN1 (fibronectin 1)
- HSP90B1 (heat shock protein 90 beta family member 1)
- VIM (vimentin)
- GAPDH (glyceraldehyde-3-phosphate dehydrogenase)
- RPS6 (ribosomal protein S6)
- TMSB10 (thymosin beta 10)
- TPT1 (tumor protein, translationally-controlled 1)
- RPLP1 (ribosomal protein lateral stalk subunit P1)
- IGFBP3 (insulin like growth factor binding protein 3)
- RPL35A (ribosomal protein L35a)
- FTL (ferritin light chain)
- RPL31 (ribosomal protein L31)
- FTH1 (ferritin heavy chain 1)
- PDE3A (phosphodiesterase 3A)
- PTMA (prothymosin alpha)
- RPS19 (ribosomal protein S19)
- DPP10 (dipeptidyl peptidase like 10)
- RPS8 (ribosomal protein S8)
- S100A6 (S100 calcium binding protein A6)
- P4HB (prolyl 4-hydroxylase subunit beta)
- ABL2 (ABL proto-oncogene 2, non-receptor tyrosine kinase)
- WARS1 (tryptophanyl-tRNA synthetase 1)
- HLA-A (major histocompatibility complex, class I, A)
- ZC3HAV1 (zinc finger CCCH-type containing, antiviral 1)
- RPS24 (ribosomal protein S24)
- PITPNC1 (phosphatidylinositol transfer protein cytoplasmic 1)
- RPS23 (ribosomal protein S23)
- RPL37A (ribosomal protein L37a)
- P3H2 (prolyl 3-hydroxylase 2)
- EGR1 (early growth response 1)
- NDRG1 (N-myc downstream regulated 1)
- RPS12 (ribosomal protein S12)
- RPL26 (ribosomal protein L26)
- RPL9 (ribosomal protein L9)
- PDIA3 (protein disulfide isomerase family A member 3)
- RPL36A (ribosomal protein L36a)
- RPL34 (ribosomal protein L34)
- RPS27 (ribosomal protein S27)
- IL6 (interleukin 6)
- SOX4 (SRY-box transcription factor 4)
- HLA-B (major histocompatibility complex, class I, B)
- RPLP0 (ribosomal protein lateral stalk subunit P0)
- HERC4 (HECT and RLD domain containing E3 ubiquitin protein ligase 4)
- RPL37 (ribosomal protein L37)
- RPL12 (ribosomal protein L12)
- LSAMP (limbic system associated membrane protein)
- S100A10 (S100 calcium binding protein A10)
- DHRSX (dehydrogenase/reductase X-linked)
- CDH13 (cadherin 13)
- HSPA5 (heat shock protein family A (Hsp70) member 5)
- GNAS (GNAS complex locus)
- RABGEF1 (RAB guanine nucleotide exchange factor 1)
- SCD (stearoyl-CoA desaturase)
- RPS29 (ribosomal protein S29)
- RPS14 (ribosomal protein S14)
- POTEF (POTE ankyrin domain family member F)
- EEF2 (eukaryotic translation elongation factor 2)
- MAP7 (microtubule associated protein 7)
- NR4A2 (nuclear receptor subfamily 4 group A member 2)
- B2M (beta-2-microglobulin)
- RPL38 (ribosomal protein L38)
- RPL36 (ribosomal protein L36)
- BTG1 (BTG anti-proliferation factor 1)
- PRKN (parkin RBR E3 ubiquitin protein ligase)
- RPL7A (ribosomal protein L7a)
- WSB1 (WD repeat and SOCS box containing 1)
- MT2A (metallothionein 2A)
- RPL23 (ribosomal protein L23)
- BASP1 (brain abundant membrane attached signal protein 1)
- RPS16 (ribosomal protein S16)
- CTSL (cathepsin L)
- RPS3 (ribosomal protein S3)
- RPS13 (ribosomal protein S13)
- LMNA (lamin A/C)
- RPS4X (ribosomal protein S4 X-linked)
- RHOB (ras homolog family member B)
- RACK1 (receptor for activated C kinase 1)
- FNDC3A (fibronectin type III domain containing 3A)
- CUX1 (cut like homeobox 1)
- RPS25 (ribosomal protein S25)
- RPLP2 (ribosomal protein lateral stalk subunit P2)
- OASL (2'-5'-oligoadenylate synthetase like)
- RPL19 (ribosomal protein L19)
- LAMA5 (laminin subunit alpha 5)
- RPL11 (ribosomal protein L11)
- NBEAL1 (neurobeachin like 1)
- CANX (calnexin)
- MCL1 (MCL1 apoptosis regulator, BCL2 family member)
- SQSTM1 (sequestosome 1)
- ASTN2 (astrotactin 2)
- TNFAIP3 (TNF alpha induced protein 3)
- RPS27A (ribosomal protein S27a)
- ACTG1 (actin gamma 1)
- LOC102724023 (glutamine amidotransferase class 1 domain containing 3B)
- RPS28 (ribosomal protein S28)
- RPS21 (ribosomal protein S21)
- EIF1 (eukaryotic translation initiation factor 1)
- ADARB2 (adenosine deaminase RNA specific B2 (inactive))
- TIMP1 (TIMP metallopeptidase inhibitor 1)
